# Mitochondria Biogenesis Nrf1 Retina GSE101550 1

Organism: Mus musculus
Source: Enrichr library RNAseq Automatic GEO Signatures Mouse
Set type: genes differentially expressed between conditions of a GEO RNA-seq study

Up-regulated or higher (250):
Ptprc, Tcirg1, Apoe, Gja1, Lamc1, Adgra2, Cd93, Igf1, Plekhg3, Slc11a1, Igfbp7, Slc7a2, Fras1, Ets1, Itga5, C1qc, Sulf1, Hpgd, Cryge, Gja8, Emilin3, Creb3l2, Ccdc80, Sfrp1, Wnt2b,
Uap1l1, Thbs1, Cryga, Arsi, Tek, Dab2, Aplnr, Otx1, Fosl2, Crybb1, Zfp185, Tom1, Fzd7, Dock8, Foxp2, Amd-ps3, Scarf2, Cryaa, Pdlim5, Cspg4, Lrp2, Col15a1, Anxa6, Ror1, Mfrp,
Dock2, Unc5b, Igf2, Cftr, Rhoj, Tgfbi, Gas7, Anxa1, Lpp, Frem2, Tpm1, Aldh1a1, Dock5, Crybb3, Hspa1a, Plk2, Slc16a12, Adamts9, Clec7a, Cacna1d, Vmn2r7, R3hdml, Camk1d, A730049H05Rik, Ltbp3,
Mme, Sparcl1, Lgmn, Ltbp1, Spon1, Olfml3, Cdh6, Trpm1, Mpeg1, Cdh3, Islr, Tagln, Mcam, Cryab, Serpine2, Sparc, Ahnak, Pxdn, Selenop, Cldn1, Zfp36l2, Slc38a3, Col4a2, Lama5, Rasl11b,
Lama4, Sesn2, Zbtb8b, Loxl1, Hexb, Col5a1, Axin2, Ccn2, Wls, Myo1f, Adgre1, Abca1, Ctsd, Cx3cr1, Tnfrsf1b, Pecam1, Cdh1, Hmox1, C1qb, Cd36, Abcc3, Myo10, Tie1, Bdnf, Foxe3,
Plek, Mecom, Lcp1, Man1a, Ctsb, Tcf7, Stab1, Mt1, Ccng1, Slit3, Crim1, C1qa, Scrn3, Egr1, Styxl2, Ptpn14, Cd34, Nrp2, Asb2, Npnt, Cdh5, Mitf, Phlda3, Ly86, Fbn1,
Bmp7, Itpkb, Hspb3, Lyz2, Aldh1a7, Fcrl2, Col4a1, Slc38a8, Erich5, Myl9, Dhrs3, Rbms1, Pmel, Zfp987, Fzd1, Rab38, Fos, Vwa5a, Arap2, Tyrp1, Cnn2, Pcdh7, Ggta1, Mest, Ezr,
Gas1, Htra3, Vav1, Ackr3, Tnc, Edaradd, P3h2, Cdkn1c, Myof, Cgnl1, C3ar1, Cryba1, Grn, Lilrb4a, Nid2, Cdkn1a, Cpt1a, Fzd4, Eda2r, Vcl, Sptb, Fgfr2, Adgrf5, Gas6, Tln1,
Pdgfra, Slc7a8, Fbn2, Piezo2, Igfbp3, Lamb1, Kctd12, Tacr1, Notch3, Nav1, Inpp5d, Tyrobp, Antxr1, Sgk1, Arap3, Mafb, Slc4a5, S1pr3, Mrc1, Ctsc, Myrf, Filip1l, Flt1, Timp3, Timp2,
Csf1r, Adamts18, Tgfbr2, Matn2, Btg3, Capn3, Cpxm1, Cybb, Stra6, Slc7a5, Cgn, Cryba4, Pitx3, Hspg2, Nid1, Spp1, Itga3, Oca2, Jag1, Tbx20, Arhgap27, Ccnd2, Zfp365, Ptprk, Nckap1l

Down-regulated or lower (250):
2510009E07Rik, 9330159F19Rik, Aacs, Acsl6, Add2, Akap6, Amer3, Ano1, Apba2, Apc2, Aplp1, Armh4, Arrb1, Atcay, Brsk2, Bsn, Cadm3, Cadps, Calb2, Camk2n1, Carmil3, Ccnd1, Cdk5r1, Celf3, Celf4,
Celsr3, Chrna3, Chrna4, Chrnb2, Ckb, Cnr1, Cntn1, Cntn2, Coro2a, Cox4i2, Coxfa4l2, CR974586.6, Crabp1, Crmp1, Ctnna2, Cxcr4, Cyp51, D430019H16Rik, Dio3, Dipk1c, Disp2, Dner, Dpp6, Dpysl3, Dpysl4,
Dscam, Dusp26, Dusp4, Dynlt1a, Ebf1, Eef1a2, Elavl3, Elavl4, Etv5, Eya2, Fdft1, Fdps, Fgf15, Fgf3, Rufy3, Gabbr1, Gabbr2, Gal, Gap43, Garem2, Gdap1l1, Gdpd1, Gli1, Gm7334, Gng2,
Gng3, Gpc2, Gpm6a, Gpm6b, Gprin1, Gria4, Grm2, Gstm5, Hecw1, Hmgcr, Hmgcs1, Hspa12a, Idh1, Idi1, Igfbpl1, Igsf11, Ina, Insig1, Irx2, Irx6, Isl1, Islr2, Kcnq2, Kif5a, Kif5c,
Kifap3, Klhl13, L1cam, Ldha, Ldlr, Lss, Lzts1, Magee1, Map1b, Map2, Mapk11, Mapk8ip2, Ebf3, Mapt, Mark1, Mfsd6, Mgst3, Mllt11, Mmp24, Msmo1, Mstn, Mtcl3, Mturn, Mtus2, Myo16,
Myt1, Myt1l, Nacad, Ncam1, Ncan, Ndrg1, Nefl, Nefm, Nell2, Nfasc, Ngfr, Nhlh2, Nmnat2, Nnat, Nrn1, Nsdhl, Nsg1, Nsg2, Olfm1, Olfm2, Pappa2, Parp6, Pcbp3, Pde10a, Pfkp,
Pgbd5, Pgm2l1, Phactr3, Phf21b, Plekhb2, Pmepa1, Pou3f1, Pou4f1, Pou4f2, Pou6f2, Ppp1r17, Ppp2r2b, Ppp2r2c, Prdm13, Mbp, Prkar1b, Prmt2, Ptch2, Ptpro, Rab6b, Rbpms2, Reep1, Ret, Rgmb, Rgs6,
Rims3, Rnasel, Robo2, RP23-253I14.4, Rph3a, Rtn1, Rundc3a, Runx1t1, Rusc1, Rusc2, S100a10, Sacs, Scd1, Scg3, Scn3a, Scn9a, Septin5, Serf1, Sez6l, Sez6l2, Shc2, Shisal1, Shmt2, Slc16a3, Slc17a6,
Slc18a2, Slc1a3, Slc6a1, Slit1, Smpd3, Snap25, Snap91, Sncg, Snrpn, Acat2, Spock1, Spock2, Sqle, Sst, Stmn1, Stmn2, Stmn3, Stxbp1, Svop, Sybu, Syp, Syt1, Syt13, Syt4, Tagln3,
Th, Thsd7b, Tmem132e, Tmem169, Tmem178b, Tmem50a, Tmod2, Tppp3, Trim2, Trp53i11, Tspan15, Ttc3, Ttll1, Ttll7, Tub, Tuba1a, Tubb2a, Tubb2b, Tubb3, Ubash3b, Uchl1, Unc13a, Unc5a, Wscd1, Yeats4

Study: GSE101550
